TMEM185A
Homo sapiens, CM4AI KOLF21J CRISPRi Gene Perturbation Atlas, Harmonizome

Up-regulated genes (225):
LMX1A, SPAM1, COL7A1, POU2AF1, NEK1, H3-7, HIGD1A, CCDC70, ZFAND2A, TSKS, ITGA10, GABRA1, PSCA, PSMB10, CHADL, RTN4RL1, POTEJ, TSHZ1, SLC37A2, DNAAF8, AJM1, CYP4F12, RSAD2, GJB3, TEX29,
MNX1, ADAM29, MYL6B, GNLY, ZNF420, GPR149, MYO7B, DRD3, PTPN22, SLC39A5, SLC39A7, C6orf163, CCDC198, NAA20, F10, STRN4, PLBD1, IGIP, PAX5, LY6G5C, H3C13, ADRB1, OR51B5, SGSM2, CSPP1,
CSPG4, RTL5, CEACAM16, CLNK, SLC6A17, PRPF31, POU4F1, VSIG10L2, MYOD1, GCNT7, SQOR, SEPTIN10, CATSPER1, DEFB134, APOL6, CD68, ENTHD1, PHLDB1, RPE65, HAUS8, FABP12, SEL1L2, OR51M1, ZC3HC1, RASGEF1C,
CLXN, MUSK, ACSL5, TMLHE, OR2AJ1, PARPBP, NR4A3, MOV10, KEAP1, CSNK2B, KRT8, CCDC89, IYD, RAB4A, TBX6, DUSP10, CCR6, ARHGAP40, LRRC32, UGT2A1, MAGEL2, P2RX2, WFDC1, RPS2, DES,
ZNF282, SAR1A, DNAJB13, PRDM6, FGR, NUDT15, KRT86, DAW1, MYH6, ABL2, CD1D, DCK, B3GNT9, HES7, PLSCR4, SLC5A8, CLDN23, SLC66A3, MS4A12, TAGLN, C2CD4B, TP53INP2, CHM, KBTBD3, TCEAL4,
PAIP2, LCT, GPR82, PCDHGA2, NEK8, CDH19, ROPN1, ZBTB12, KLRF2, GAD2, EMP1, NIPSNAP3B, TRIM31, RSPH10B, TBXA2R, CNTN5, HEATR1, NEUROD1, PRDM16, TRIM24, RAD9B, THAP11, PPP1R14C, CLN3, C12orf57,
LAMB4, RAMACL, FOXJ1, CYP4A22, SUMO2, WFDC6, TAS2R40, NTRK1, CHI3L2, MUC5B, ACSM1, UROC1, SVOP, ANOS1, SIRPB2, PTK6, MEX3D, POU5F1, IP6K3, SLC17A6, ASMT, SPATA31A1, SMARCA1, RASSF5, PRTN3,
OR4D9, FAM90A1, TNFAIP6, CACHD1, TAS1R1, SLC36A4, GOLGA8K, SPMIP7, FAM78A, PLA2G4B, TMEM132D, ASCL5, WNT11, BORCS7, TGM1, AGT, UBIAD1, PLA2G4E, ITGAM, FXYD2, TRMT13, FER1L6, TBC1D16, C18orf32, ICAM2,
ZMIZ2, CLEC2A, GPR52, ZNF594, ITGA11, FFAR4, UBE2QL1, MYBPC1, ZNF671, GAD1, OR2B6, H2BC12, ZNF773, S100A1, VSIR, TAFA3, C1QTNF9, CLEC19A, SERPINA5, CTSD, RPS3, CD80, KLLN, ERFL, EAF2
